Organism: Homo sapiens
Source: Enrichr library LINCS L1000 Chem Pert Consensus Sigs
Set type: genes differentially expressed after treatment with a drug or compound
Resource: https://maayanlab.cloud/sigcom-lincs/#/Download

Up-regulated or higher (250):
DUSP7, TNFRSF11B, XPO7, SLC34A2, ALDH3B1, CXCL1, GABRE, TAF9B, FBLN5, TNFRSF1A, ALDOB, RRAS2, CBX6, LIN28A, PI3, EIF5A, DPP4, MT1F, SLC25A1, S100A10, L1CAM, PPL, IKZF1, COPS7A, CDH6,
NMU, CD302, AOC1, RPS4Y1, TNKS, SLC4A4, POLG2, HLA-DQA1, PRKCA, MACF1, ZHX2, C4BPA, UBE2L3, CAPZB, PSMC3, ZNF512B, SOWAHC, KDM5D, SHB, COL21A1, CHST15, REG1A, DEFB1, PITX1, RIDA,
SPON1, STIP1, TM4SF1, ACOT7, HNMT, CRYM, CD1E, CXCL5, TOX3, IFRD2, NEBL, IL17RA, CD9, FZD5, ZIC1, TRIP6, APOB, MCM5, SMAD1, IMPA2, PRR7, MCUR1, PTGER2, DAXX, SERPIND1,
PCK1, FLNA, APCS, TMPRSS3, DDX3Y, CCR1, INPP5A, EIF2S3, KCNN4, SPINK5, MAOB, USP1, ADO, CLCA4, ANXA11, TMPRSS2, SMAD2, GSTT1, CP, ARPP19, PTGES, ADIRF, HIC2, NCOR2, GLRX5,
BIRC3, CAST, SH3BGRL3, A1CF, CRIP2, EIF1AY, CARMIL1, DHCR24, CASP2, GSR, CXADR, CX3CR1, SH3BP4, SST, TSPYL5, NUP62, FGFR3, FOLR1, NDUFV1, UCHL1, CLU, SLC39A8, SDC4, LTB, GANAB,
SMCO4, RUNX3, CLDN10, CRYBG1, AK2, SORBS3, YME1L1, DHRS3, CYP2C8, ALB, GC, SERPINB9, ADA2, CNOT4, SRSF1, ACTB, CYBB, OLFM1, RAMP1, ARL8B, MFHAS1, MNDA, UBR7, TNC, PUF60,
CTSH, IL7, SEMA5A, GLUD2, FGF13, FOXC1, ETNPPL, ATP6V0E2, SLC2A5, DAZAP2, PER2, DPF2, SCEL, APLP2, DDAH2, RTN1, CPS1, TUBB2A, NSF, KRT19, HAT1, SULT1C2, FXYD2, FABP5, SLC27A3,
AQP1, TNS3, NR2F6, CSRP2, REG3A, ENO1, SPOCK2, ACVR1B, S100A2, PBK, AURKA, TMEM176A, PDZK1, MED6, GRB7, CST6, LIF, MYBL1, DCLK1, AK4, CRK, MT1M, TLR4, COL7A1, APOC3,
GJA1, CHMP4A, SMAD3, TRIM29, KLK11, NTRK2, TMEM176B, RASA4, AKR1B10, PPP2CB, TRAF3, GMDS, BAG5, SOX9, EFHD1, AP2M1, ADH1C, VAMP8, PTX3, TUBB, TNFAIP2, NAV2, VPS51, CYP1B1, TGM2,
PAWR, INHBB, SDC2, TSPAN4, TUBA4A, S100A14, ERBB4, MALL, CXCL14, ANG, MT1E, CFD, C2, PTGDS, SHCBP1, PPFIA1, SERPINA1, SCNN1A, KIF1B, CRYAB, TAGLN2, SHANK2, AHNAK, WWC1, FKBP1B

Down-regulated or lower (246):
MPO, ATP6AP2, S1PR1, ZNF331, FILIP1L, CA9, MICU2, TSC22D3, SFRP1, CCNG1, TGIF1, PLS3, CD74, GBP1, CPB1, HOPX, PCK2, MAGEA6, HERPUD1, EPX, AEBP1, COL11A1, UXT, CHAC1, LAMP5,
FHL1, SMTN, MLLT3, THBS2, F2R, TNFSF4, MAP1LC3B, ST3GAL5, ENTPD1, ADM, OPN3, POLR1D, ISLR, INHBA, CTSK, CITED1, RHOB, CLC, RGS1, CXCL8, WDR45, LAMB1, PIP5K1B, GAS1, SLC38A2,
TYROBP, ADGRL2, CDK8, HTR2B, MAPKBP1, SMC1A, AKT3, AP3M2, NR4A2, VEGFA, PTGIS, STON1, NR0B1, LEF1, PLAT, KLF2, ATF3, SLC19A2, FCGR2A, UQCR11, EAF2, TNFAIP3, RNF128, TMEM204, NID2,
MAGEA12, XPOT, AREG, NPEPL1, THBS1, NUPR1, ITGAE, FGF14, PYCR1, LIPG, MBOAT2, S100P, PELI1, SGK1, IL1RAP, ASPN, NMRK1, PLN, GYPC, ABHD6, EMILIN1, FCGR2B, TBC1D4, SFRP4, ABCC10,
KDM3A, STK10, DDIT3, PLOD2, DNTTIP2, ITM2B, SMYD3, PRG2, MTMR6, HMGN4, MAGEA3, GSTT2, NTM, DENND1B, MTCL1, UBB, DPM3, DDIT4, RGS16, GSDME, PDIA3, DES, SGCD, SCD5, B4GALT6,
SLC2A3, CCN1, SPARC, MMP9, HAPLN1, UQCRQ, HLA-C, SLC39A6, SERPING1, JAM3, YPEL5, APBB2, CDKN1A, CCNG2, RNF6, DUSP5, LDHB, PPP2R5E, MINDY1, MANSC1, MGP, NID1, LRRC17, GTPBP8, DDR2,
LTF, MRPL57, BTG2, CCN2, TLE2, APOLD1, SERP1, ANKS1A, TMEM123, SLC26A2, CNPY3, HEBP2, LGALS3BP, IARS2, PNKP, ITGA4, HSPA5, RNF144A, SQOR, ZSCAN18, NR1H2, PTTG1, NELL1, ACP5, PLEK2,
LIMA1, KYAT3, ZFP36, ARMCX1, RXYLT1, GRP, CYP2J2, SPRY1, STUB1, HLA-F, P2RX1, NR4A1, SRPX, PIM1, GOLGA8A, PPP1CB, AKAP12, SIK1, TEK, HECA, FPGS, TGFBR2, CYTL1, FOSB, CALD1,
PYCARD, TIMP3, RBP1, HSPB7, DCUN1D4, PCSK2, ASNS, SEMA3C, PDCD4, P2RX5, SCYL3, SLC6A15, RRP12, FAP, DNAJB9, BTN3A1, BZW2, CTSB, ARHGEF3, ECM1, LY96, NAMPT, BCHE, CD46, MMP11,
GADD45B, MAST4, AZGP1, SLC1A5, NDFIP1, FBXL5, INSIG1, JUNB, SLC7A5, FEZ1, PNRC1, ARPC3, RAD21, PTPRZ1, CD48, TSPAN13, COL10A1, GCLC, TAGLN, AMIGO2, MBOAT7

Set: Mupirocin
